BRD-K25138450
Homo sapiens, Harmonizome dataset LINCS L1000 CMAP Chemical Perturbation Consensus Signatures

Set type: small molecule perturbation
Association: gene-small molecule associations by differential expression of gene following small molecule perturbation
Measurement: gene expression by L1000 assay

Increased expression (182):
MEX3C, NAALAD2, GAS2, FER, SKA1, SLC15A1, PSORS1C2, CLDN1, FGF22, PBK, FETUB, TSHZ2, MINDY3, CRYBG3, DHX15, PPIP5K2, PAWR, ZC3H14, LUC7L2, INKA2, RNASEH1, ANXA5, MOB1A, MTERF3, TAF1A,
SLC25A32, ZNF770, AADAC, ATP10B, LCE2B, AP4S1, XRCC4, PTPN21, STAG1, BTNL3, PARPBP, ALLC, MRPL33, KPLCE, UNC45A, SOX5, TSPAN8, DCHS1, FBXO24, FOXD2, RPS27L, CHML, GLP2R, SLC25A46, CSGALNACT2,
FKTN, IL36RN, TIPIN, CDYL, KIF23, VCPKMT, CEP63, LRRC2, FLRT2, PRKAA1, NPR3, ZSCAN2, SEPTIN10, MCC, DTYMK, NCAPG2, TRIM37, ATRNL1, ZBTB7C, FAS, ABCA6, NEK7, CENPQ, TCP11L1, ATXN3,
AFG2B, USP6NL, RIOX2, AOPEP, AASS, MACIR, COQ2, SMAD6, YIPF4, ATP5PB, ARPC3, IBA57, MTX2, IER3IP1, HOXC13, MMD, PSMD7, ISOC1, OR1A1, FARS2, GGCX, HNRNPK, UQCRFS1, UQCRB, TDP2,
CHRM3, TXNL4A, E2F8, ZC3H7A, TAF2, DYNC1LI1, RAB33B, CCDC181, TXNDC15, PPWD1, THOC7, EFCAB11, ALOX12B, ABCG5, COX7C, SNRPB2, SECISBP2, RNF138, SNX24, OTC, ELOC, STK3, RDH14, DONSON, MROH7,
FEZ2, ZWILCH, SIAH1, DMC1, SCN5A, PLA2G2F, NOAZFP, TXNL1, TREX2, LRRC20, CATSPERZ, GNS, ALG5, PLXNC1, TMPO, FRS3, WWTR1, SLC25A21, TMA16, SLC38A4, EEF1B2, NPPA, STEAP1B, GPR22, RAB5A,
ACTL7A, SERF2, NFYB, UBE2N, ZZZ3, SNRPG, KCTD9, ELOVL4, ZNF189, SERPINA4, NRBP1, AVPI1, EBAG9, RPL39L, WNT10B, FGL1, HSPBAP1, RAPGEF4, DARS2, KCMF1, CBARP, SOX14, UBE2D2, NKX6-1, BBS7,
MBL1P, C4BPB, MEP1A, NR5A2, ZNF184, SST, VPS13A

Decreased expression (199):
FKBP4, RAB27A, HIP1R, TMEM51, ENTREP1, BCR, KMO, NIT1, APBA2, GABRA6, PTK2B, TERF2, CABIN1, PHC1, TCL6, KCNJ16, GGA2, PSMB4, IKBKB, TSPAN9, ADARB1, IGLL1, ACADVL, DLG3, PITPNC1,
ILF3, ZHX3, ELMO3, LGALS9, MIR9-1HG, PLAAT4, SCD5, TSPOAP1, TMEM120B, MGP, ZER1, IL4R, SPINT2, PHKA1, S100A8, M6PR, TNC, ANKRD6, LPAR2, DGLUCY, GABRB1, ZNF702P, PPFIA4, SLC16A6, RGS16,
CSF1, DRC4, ZNF506, ALOX5AP, NALF2, PLP2, CES3, TFIP11, FAM117A, MAN1C1, LTF, SNTA1, NFIX, DNAH7, ACO1, IRF6, CIB1, RAB36, SIDT1, DGKG, HIPK2, RNF40, GALNT7, OPHN1, SLC1A6,
ZSCAN18, ACACA, PLCH1, CST7, PPP1R3C, CSNK2A2, LOC155060, IKBKE, ALOX5, SOD1, GGT5, FAM90A1, SIPA1, GSDMB, KRT15, PTPRF, TRAPPC9, ZNF274, GGTLC1, MRNIP, AZU1, FHIT, ZNF93, PRPF8, HLA-DQB2,
SEMA5A, CAPG, UCP2, AP1G2, SLC22A5, FGF9, PLEKHB1, ZNF74, KDM5B, GPSM3, LRRC37A4P, STX4, ZNF43, GALNT14, SNF8, NBAS, NHERF1, AKAP12, B4GALT5, WSB1, IL23A, CBLN1, QSOX1, MTCL1, CLCA2,
ZNF507, PRKCSH, CLEC5A, MPO, VPS9D1, SDC4, MMP15, DEXI, SPECC1L, S100A9, MCF2L, PRR14, LDHB, UBE2O, ZNF280B, GLOD4, FTSJ3, GGT1, CCNO, REEP2, VPS33B, PDE4A, PRR13, GMIP, SOCS1,
DCLK1, NT5E, RALY, ZNF280A, IPO13, OLIG2, HLA-DQA1, ZNF195, KCTD14, MPL, CRTAM, NRIP3, NCKAP1L, SZT2, TNFRSF25, UBE2L3, KCNS3, SPG7, AMPD3, CCDC81, UCHL1, TRAPPC6A, ZNF253, ALPK3, CD37,
GLUL, ZNF273, TIMP4, TNFSF13, FAM184A, ALDOA, NSUN5, PKD1, SART1, ENO2, CDCP1, DEAF1, ARID5A, CENPT, MT1F, BRINP1, SF3B2, TRRAP, PWP2, SETX, AP3B2, ANKRD13C-DT, TCTN2, VPS35L
